# HNRNPU-AS1 OE human GSE9951 sample 1588

Organism: Homo sapiens
Source: Enrichr library Gene Perturbations from GEO
Set type: genes differentially expressed after knockdown, knockout, mutation or overexpression of the named gene
Resource: http://www.ncbi.nlm.nih.gov/geo/

Up-regulated or higher (367):
ABCA11P, AHR, AKAP12, AKAP9, ALDH1A3, ANKIB1, ANKRD20A3P, APTR, ARID4A, ARL17B, ARL5B, ARMCX3, AXL, BANP, BBS12, BET1, BPTF, C17orf100, C17orf67, C1R, C6orf141, C6orf62, CAB39, CALR, CAVIN2,
CBY3, CCDC146, CCDC186, CCDC68, CCDC9B, CDC6, CDK2AP2, CDK7, CDR2, CELF2-AS1, CENPE, CEP162, CHAC1, CHKB-CPT1B, CHRNA5, CLDN1, CLK1, CNTN3, COPG2IT1, CORO2B, COXFA4L3, CPNE2, CR1L, CRELD2, CSRP1,
CTHRC1, CUZD1, DAW1, DCLRE1C, DDIT3, DEPDC7, DIRAS3, DLEU1, DMTF1, DNAJB11, DNAJB9, DNAJC1, DNAJC3, DNER, DSN1, EDEM1, EDEM3, EDN1, EFNA1, EIF5B, ENOX1, EOLA1, ERCC3, ERO1B, F9,
FAM13B, FBXO16, FEM1C, FGD4, FKBP14, FLJ37201, FLJ44896, G0S2, GABPB1-AS1, GALNT6, GBP1, GBP2, GCH1, GCNA, GFPT1, GJD2, GLIPR1, GMPPA, GOLGA6L5P, GOLGA8B, GOLGA8H, GOLPH3L, GORAB, GPBP1L1, GRID1-AS1,
GSAP, GUSBP15, GUSBP3, H19, HERC2P9, HERPUD1, HNRNPU, HOGA1, HOMER2, HOOK1, HS3ST2, HSD17B7P2, HSP90B1, HSPA1B, HSPA5, HYCC2, HYMAI, HYOU1, IFITM1, IFNE, IGIP, IL12RB2, IL13RA2, IL18R1, IL1R2,
IL24, IL36G, INAVA, INSIG2, IRF2, KBTBD3, KCNK6, KCNQ5, KDM7A, KHDC4, KIF18A, KIF3B, KIF5B, KRABD5, KRT34, KRT75, KRTAP2-3, LAMB3, LAMC2, LEAP2, LENG8, LHX4-AS1, LIAS, LINC00115, LINC00520,
LINC00537, LINC00621, LINC00622, LINC01002, LINC01123, LINC01142, LMNB2, LOC100128175, LOC100130476, LOC100286895, LOC100286909, LOC100287497, LOC100288069, LOC100288693, LOC100289049, LOC100289230, LOC100289333, LOC100505728, LOC100505956, LOC100506076, LOC100506325, LOC100506661, LOC100507226, LOC100507486, LOC100510649,
LOC100510697, LOC101928335, LOC102723831, LOC153577, LOC221946, LOC283357, LOC284513, LOC284561, LOC727916, LRRC25, LRRC37A2, LUC7L, LURAP1L, LYSMD3, MAD1L1, MALAT1, MANF, MATCAP2, MDM4, MFSD12, MGC16142, MGLL, MID2, MIR100HG, MIR205HG,
MIR22HG, MIS12, MLKL, MOAP1, MSL2, MSTO1, MTMR4, MYADM, MYH9, MYL7, MYL9, N4BP2L2, NCEH1, NDRG1, NDUFV2-AS1, NEAT1, NEFH, NFAT5, NFKB1, NIBAN1, NNT-AS1, NPIPB3, NPIPB5, NRBF2, NRBP2,
NUCB2, NUS1, NUS1P3, OLR1, OPHN1, OR1A1, OR5V1, OSBP, OTUD3, OVAAL, OVOS2P, OXTR, P4HB, PARP12, PCDH7, PDIA4, PDZD2, PEAR1, PIGA, PIGM, PILRB, PLAT, PLAUR, PMAIP1, PNRC1,
PODXL, POTEM, PPP1R15A, PPP1R21, PPP3R1, PRKX, PRKXP1, PRPF38B, PRSS16, PTGER4, PTGS2, PTK6, PUS7L, RAB31, RASD1, RASEF, RASSF10, RBM4B, RC3H1, RHPN2, RICTOR, RPE, RSKR, RSRP1, RWDD2A,
RWDD2B, SACS, SARS2, SASH3, SCARNA15, SCHIP1, SDCBP2, SDF2L1, SDHAP2, SEC24A, SEC24D, SECISBP2, SEL1L, SELENOM, SERPINB2, SERPINB4, SETP4, SH3RF3, SHCBP1, SIAH2, SLC17A5, SLC33A1, SLC38A2, SLC41A2, SLC67A2,
SLFN11, SLIT2, SMAP2, SMCO4, SNAPC3, SNHG12, SNHG19, SNORA71B, SNRNP48, SOD2, SPDYE1, SPHKAP, SPOCD1, SPOP, STC2, STK39, STX16, STYK1, SYNC, SYNE3, SYNJ2BP, SYVN1, TBC1D3H, TERF2IP, TM6SF1,
TMED7-TICAM2, TMEFF1, TMEM121B, TMEM158, TMEM181, TMEM200A, TMEM50B, TMEM79, TNC, TNFAIP3, TPM4, TRIM59, TXNDC11, UGDH, USO1, VLDLR, WASH3P, WDSUB1, WT1-AS, ZBED8, ZBTB49, ZBTB6, ZCCHC8, ZDHHC23, ZNF140,
ZNF165, ZNF195, ZNF204P, ZNF222, ZNF266, ZNF32, ZNF404, ZNF432, ZNF442, ZNF492, ZNF595, ZNF700, ZNF702P, ZNF721, ZNF850, ZNG1F, ZSCAN16

Down-regulated or lower (233):
ABCG1, ABHD16B, ABTB2, ADAMTSL5, ADGRB1, AGAP2-AS1, AKR1C3, ALDH16A1, ALPG, AMH, ANGPTL4, ANKRD20A5P, ANP32CP, AOAH, ARRDC3, ARRDC4, BTBD17, C1QB, C1QTNF2, C20orf204, CCDC63, CCL16, CCN2, CCRL2, CDH16,
CELP, CFAP263, CHIA, CHMP1B, CHST8, CIART, CIROZ, CKLF, CMPK2, COL9A3, COXFA4L2, CPSF3, CRYL1, CRYM, CTSE, CTSLP8, CXCL1, CXCL14, DDX60, DLGAP5, DUX4L8, ELOVL4, EMILIN1, EPHX3, EPS8,
EPSTI1, EXOC3L4, EYA2, F2R, FBXL8, FLJ16124, FLJ30679, FLJ30901, FNDC11, FOS, FOXE1, FOXQ1, FSD1, FZD9, GABARAPL3, GAGE12I, GALNT9, GARIN1A, GFI1, GP1BB, GPATCH3, GREM1, GSG1L, GTF2IRD1, GUSBP5,
H1-0, H2AC6, HACL1, HBD, HCP5, HERC5, HHIPL2, HOXC4, HPS6, HSF2BP, HTRA3, HYAL1, IFIT1, IFIT2, IFNK, IGFALS, IGLL1, IL11, IL1B, ITGB3BP, JARID2-AS1, KLHDC9, KLHL13, KLHL40, KLK11,
KRT15, KRT16, KRTDAP, KYAT3, LCA5L, LENG1, LFNG, LIF, LILRA3, LIMD2, LINC01015, LLGL1, LOC100127891, LOC100130938, LOC100288104, LOC100506493, LOC100506718, LOC100506870, LOC100506882, LOC100507054, LOC100507448, LOC100507506, LOC100507516, LOC100508342, LOC100509558,
LOC100509703, LOC100510080, LOC100510175, LOC101927159, LOC148696, LOC338667, LOC339807, LOC440173, LOC642980, LOC727930, LOC729580, LOC729732, LY6G6F, LYZL4, MACIR, MAGED1, MARCKSL1, MARCO, MFAP4, MGC10814, MLLT11, MMP1, MMP17, MMP3, MNT,
MORN3, MOS, MPLKIP, NECTIN3, NOD2, NR1D2, NRIP2, NTF4, NTN4, NUP107, OIP5, PBK, PHETA1, PI3, PLD2, PLD6, PLIN4, PNLIPRP3, PRSS23, PTTG1, PTTG3P, PTX3, RAB40B, RAMP2, RAX,
RBM12, RELB, RHOV, RLN2, RPS6KB2, RSPO1, S100A8, S100A9, SCG5, SCUBE1, SHISA7, SIGLEC9, SIPA1L2, SLC27A1, SLC39A2, SLC46A3, SLITRK6, SMIM3, SPATA2L, SPC25, SPEF1, SPEM1, SPESP1, SPRR1A, SPRR1B,
SPRR3, SSPOP, ST6GALNAC2, ST8SIA5, STEAP1B, STK17A, STOM, STYXL2, SYT8, TBCK, TBXAS1, TEKTL1, TEX44, TFF3, TMEM45A, TOM1, TOX2, TP53, TREM2, TRIM6, TRPM2, TTTY14, TUBA1A, TUBA8, UQCC3,
VANGL2, VASN, VAV1, WDR24, XCL2, YPEL5, ZNRF2, ZSWIM5

Study: GSE9951
